# GSE79164 erbAlpha-KO Mm Chip EpididymalWAT

Organism: Homo sapiens
Source: Enrichr library Diabetes Perturbations GEO 2022
Set type: genes differentially expressed in disease samples or models against controls
Resource: https://appyters.maayanlab.cloud/#/Gene_Expression_T2D_Signatures

Up-regulated or higher (194):
FLRT2, GRIA3, EEIG2, RHBDL1, CHDH, HNF1B, AACS, FGF10, COL6A6, ACP5, CCDC3, GNB4, PFKFB1, CFD, ADGRG2, CCL28, FERMT1, CEP126, SNTN, CUZD1, ACSM3, RPS21, ESR1, SLC20A2, SCNN1A,
EHHADH, SRD5A2, ACO1, ST6GALNAC5, SLC27A1, RNF128, BNC2, EDNRA, VTN, GAS6, NOL6, RAVER2, MROH2A, GREM2, ATP1B1, NABP1, RPL36, DISP2, PDK2, GPX3, CISH, BAG4, TMEM255A, SLC2A3, FAM13A,
ACSBG1, PPARGC1A, IRF2, SLCO2B1, PANK3, PLA2G2D, MAOB, SFXN1, PPARGC1B, NET1, PENK, PROM1, FMO1, PLCL1, FIGN, MED12L, ART3, RPL11, ADCY8, TESK2, MOGAT1, ST3GAL4, SLC44A4, FADS1, SCN3B,
DCST1, CLDN2, RHOBTB1, GULP1, SMOC1, EBF2, CELSR2, MAP3K7CL, RORC, RPS8, APOC1, DDIT4L, RNF144B, OSR1, INMT, SREBF1, BMPER, MMP7, HCAR1, CNTFR, KCNIP3, TMEFF1, CYP2E1, ZYG11A, ARG2,
SLC16A2, HPCA, ADAMTS1, PARD6G, NAMPT, SLC26A3, FBXO21, STEAP2, RASD1, TST, FKBP5, TBC1D31, IRS2, PER3, CSRP2, CERS6, STRIP2, HPGD, CLDN1, PEX11A, RAB15, DNAH6, SLC5A6, STAT1, ADRB3,
C6, FBXO45, CHST1, CTSC, GPAT4, G0S2, TMEM53, IRS1, CCDC80, SRPX, DNAH3, ENPP2, MAP1B, THAP6, IGF1, LGALS2, SLC7A9, PON1, MGST3, ACACB, RETSAT, DENND2D, RAB9B, SLC16A7, ANGPTL2,
TCF7L2, PDE3B, ALAD, RPRML, SLC4A4, KLF10, CHCHD10, PLET1, ACSM5, DAO, GPAM, SEPHS2, EPHX2, PLEKHH3, RSPH4A, SYT14, AZIN2, ID1, NRG4, OGN, COL6A5, ANGPT1, PRTN3, ITM2A, ABCC3,
CFAP44, HCAR2, SLC2A13, KLHL2, TFRC, AKAP7, BHLHE40, WNT2B, CHST15, SLC1A3, HK2, C2, SULT1E1, TMEM120A, PHKG1, CXCL9, AR, GSTM5, LCN2

Down-regulated or lower (204):
ABCG1, ACER2, ACTA1, ACTA2, ACYP2, ADAMTS2, ADAMTS5, ADAP1, ADCY5, AKAP12, ANGPTL4, ANXA1, ARHGAP20, ARHGEF37, ARRDC3, ASB12, ASPN, ATP2A3, BMP3, BPIFB6, CACNA1E, CAMKV, CDC42EP3, CDR2, CDSN,
CIB2, CILP, CIMAP1C, CLDN5, CLMP, CLOCK, COL14A1, COL1A1, COL4A2, COL5A3, COL6A1, COL6A2, CREB3L1, CRIP2, CRYAB, CRYBG3, CTSL, CYSTM1, DAPK1, DENND4A, DHRS3, DHX32, DTX4, EDN1, EFR3A,
EHD3, EMILIN2, FABP7, FAM110C, FAM20C, FBLN5, FBN1, FGF13, FHL1, FIBIN, FMO3, FMR1, FOLH1, GABRG3, GABRR2, GLRX, GPT, GRAMD1B, GRK5, GYPC, HIP1, HMCN1, HMGCS1, HR, HSPB7,
HSPG2, HTRA3, IRAK2, ISLR, ITGBL1, ITIH5, ITPK1, KCNB1, KCNK3, KLB, KLHL13, LBP, LCTL, LEP, LONRF3, LOX, LOXL4, LRRC27, LRRC39, MALT1, MC2R, MC5R, MDFIC, MEST, MFAP4,
MFAP5, MFGE8, MOGAT2, MORC4, MRPS6, MSLN, MTHFR, MUSTN1, MYL4, NEXN, NFIL3, NKD1, NOVA1, NOX4, NPAS2, NPNT, OLFM1, OPTN, ORM1, ORM2, OSGIN1, OXTR, PALLD, PAM, PAMR1,
PAQR9, PCOLCE2, PDE2A, PDE4D, PDE7A, PDE7B, PDK4, PEG10, PEG3, PFKP, PHOSPHO1, PKP2, PLEKHG1, PLXND1, POSTN, PPBP, PPIA, PREX2, PRKAG3, PTCHD4, PTGES, PXDC1, R3HCC1, RAP1GAP2, RASSF3,
RGS5, RNF125, RPL38, RPS13, S100A6, SEMA3C, SERPINF1, SFRP4, SFRP5, SLC16A1, SLC19A1, SLC22A2, SLC25A19, SLC2A10, SLC41A2, SLC43A2, SLC5A3, SLC5A7, SLC7A6, SLC7A8, SMPDL3A, SMTNL2, SORL1, SPON2, STON1,
STXBP4, SYCP3, SYP, TANC2, TANK, TAX1BP3, TEAD4, THBS1, THBS2, TIMP1, TLCD2, TLN2, TMEM38B, TMEM45B, TNXB, TRAPPC2, TRIM67, TRPV2, TSC22D2, TSPAN17, TSPAN18, TSTD3P, TTPA, TUBB2A, UNC119,
UNC79, VGLL3, VSTM4, ZDHHC2

Study: GSE79164
